Silenced gene: NRROS
Species: Homo sapiens
Database: CM4AI KOLF21J CRISPRi Gene Perturbation Atlas, Harmonizome

Up-regulated genes (267):
ABCC11, ABHD15, ACSS1, ACTC1, ACVRL1, ADH1A, ADRA1B, AKR7A3, ALDH3A1, AMD1, ANXA8, APOH, ARHGAP20, ARL14EPL, ARL2, ARSL, ASCL3, ATP5MGL, ATP6V0D2, ATP6V1G2, ATPAF1, B4GALNT1, BANF2, BTNL8, C16orf78,
C3orf22, CACNA1S, CARD9, CATSPER3, CCDC74B, CCDC87, CD160, CER1, CFAP157, CFH, CFP, CHAD, CHRND, CHRNG, CIMAP1D, CISH, CLEC1B, CLEC4C, CLEC4D, CMC1, CNGB1, COPS8, CPA3, CPLX1, CREB3L3,
CSF1R, CSF3R, CST11, CST4, CSTL1, CTSF, CXCL2, CYP2C19, CYP2E1, CYP3A4, CYP3A43, DLG1, DNAI7, DOK2, DOK7, DRAM2, DUSP29, EDF1, EGR4, ELOVL3, EML4, ENAH, ENPP1, EPB42, ERFL,
ETNPPL, F2RL2, F7, FAH, FAM13B, FAM186A, FAM229A, FAM237B, FAM86B1, FDX2, FETUB, FGF14, FKBP10, FNDC1, FOLR3, FRK, GARIN1A, GCNT3, GJA10, GJC2, GNG8, GNRHR, GOLGA6B, GOLGA6D, GPR179,
GPRASP3, GPRC6A, GPX2, GPX5, GRAPL, GREM1, GRK1, GVQW3, GZMM, HADH, HADHB, HASPIN, HCRT, HDLBP, HELT, HMX1, HNF4A, HNRNPK, HSD17B12, HTR2A, HYPK, IFIT1B, IGFL3, INTS3, ITGB7,
JCHAIN, KAZALD1, KCNC2, KCTD19, KLHL10, KLRF1, LDLRAP1, LMOD2, LOXL4, LPIN3, LRRC72, LRRC73, MAN1A1, MAP3K19, MEIOSIN, MLC1, MMD, MOB1B, MR1, MRPL34, MS4A4E, MT3, MTAP, NEUROG2, NIPAL4,
NR2F2, NSA2, NTRK2, NUTM1, NUTM2F, NWD1, OLAH, OR2B6, OR52A1, OR56A4, OTOS, OVOL3, P2RY13, P2RY6, PARP3, PATE1, PCDHB4, PCDHGA12, PCDHGB2, PCGF2, PDE6G, PDLIM5, PGBDF, PGGT1B, PHF12,
PIK3AP1, PIWIL1, PIWIL2, PKDREJ, PLXNB3, PNLIPRP1, PP2D1, PPBP, PPY, PRDM6, PRSS21, PRSS22, PTGFR, PVALEF, PXT1, RABEP2, RASA4, RASD1, RCVRN, REM2, RGCC, RGS8, RNF212B, RNF38, RPEL1,
RPL7L1, RSPH4A, RTBDN, SAMD11, SARS2, SERPINB12, SGPP2, SHBG, SHISA3, SIX5, SLC13A2, SLC23A3, SLC46A2, SLC4A1AP, SLC5A11, SLC5A7, SNPH, SPDYE11, SPDYE14, SPEGNB, SPEM1, SPEM2, SPINT4, SPOCD1, STRC,
SYNJ2BP, SYTL3, TBC1D26, TBC1D8, TEAD4, TENT5D, TH, TLR1, TLR6, TMCO1, TMEM116, TMEM200C, TMEM40, TMUB1, TNS4, TOPAZ1, TPRX1, TRIM55, TRPM1, TTC9, TXLNB, UNC13D, UTS2, VAT1, VCX3A,
VCX3B, VPS45, VSX2, VWA3B, WNT3A, WNT4, WT1, XCL1, ZBED5, ZBTB47, ZC3H11B, ZDHHC11, ZMYND10, ZNF436, ZNF462, ZNF486, ZNF584
